Gene list: Rutin (trihydrate)_C-33 A
Species: Homo sapiens
Database: Harmonizome dataset Tahoe Therapeutics Tahoe 100M Perturbation Atlas
Description: Rutin (trihydrate) perturbation in C-33 A cell line (Tahoe Therapeutics)
Set type: drug perturbation
Association: gene-drug perturbation associations by differential expression of gene following drug perturbation
Measurement: gene expression by RNA-seq

Increased expression (100):
GBE1, HSP90AB1, AGAP1, CTNNA2, TRIO, HSPA8, HNRNPU, EEF1A1, CABIN1, NEBL, FMNL2, KMT2C, TENM3, EGLN1, HELZ, HNRNPA1, ZNF608, HNRNPA2B1, CAMTA1, KDM3A, DENND1A, UBR5, RERE, HNRNPR, HSP90B1,
FAT1, SPTBN1, OGA, NUP58, NPAS3, EIF4B, PTK2, SMG1, ATP11A, HSPA5, RCC1, DSCAM, APLP2, SMYD3, ARHGAP32, APP, CTNNA3, GNPDA1, MDN1, MACF1, KDM5C, PYGL, HUWE1, DDX6, DHFR,
ITGB1, SPTAN1, EIF4G1, RPL3, PRKCE, POU2F1, DYNC1H1, NPM1, CASC3, SFPQ, ARFGEF3, UBQLN1, MSI2, DIDO1, SBF2, ZNF638, ERO1A, PRKDC, DNAJC5, GYS1, PHF21A, RYK, PTPRG, MCL1, PFKFB3,
CKAP5, RCOR1, HS2ST1, FNDC3B, LDHA, SLC2A3, RBM33, BIRC6, VPS13A, EIF3A, ALMS1, DHX15, TRA2A, SYNCRIP, USP34, FRYL, CCNY, SND1, PRELID2, TBL1X, YWHAE, EHMT1, ASCC3, PDK3, JARID2

Decreased expression (100):
GAPDH RPS6 ACTG1 PTMA ADGRG6 TMSB10 RPS21 RPLP1 RPLP2 IFI6 RPL34 RPS8 CADM2 ERBB4 RPL12 EGR1 SOX4 ZFP36L1 RIGI RPL26 NR2F1 RPL28 TOX SCD RPS24
RAP1B RPS13 STAT1 HMGB1 RPL11 WSB1 RPL35A RPL31 S100A9 MYL12B SEMA3D RPS29 RPL9 GNAS GRID2 RPL23 RPS19 MCTP1 RPS5 VCL RPL5 EIF5B B2M RPS14 RPS25
RPS15 RPL17-C18orf32 H1-0 SOX5 RPL8 RPL36 TPT1 PFN1 RPL36A SOX2 KTN1 RPLP0 RBBP6 RACK1 FTL RPL38 PABPN1 RPS27A STAT3 RPS28 OSBPL10 RPL37A PSMA7 YWHAB LATS2
RPL18 DDX17 PRICKLE1 PPDPF RPS3 ATP5F1B UQCRB RPL7A PMP22 APBB2 POTEF RPL19 HLA-B RBM25 RPS11 ATP5F1E ZBTB20 VIM KPNB1 ISG15 TBCA RPL32 RPL35 KLHL5 NBEA
